Set: Telotristat
Species: Homo sapiens
Database: Enrichr library Proteomics Drug Atlas 2023
Set type: proteins whose abundance changes after treatment with a compound
Resource: https://www.nature.com/articles/s41587-022-01539-0

Up-regulated or higher (144):
- TIMM8B (translocase of inner mitochondrial membrane 8 homolog B)
- MARCKS (myristoylated alanine rich protein kinase C substrate)
- TAPT1 (transmembrane anterior posterior transformation 1)
- ACTB (actin beta)
- CTHRC1 (collagen triple helix repeat containing 1)
- ADPRHL1 (ADP-ribosylhydrolase like 1)
- FURIN (furin, paired basic amino acid cleaving enzyme)
- IGBP1 (immunoglobulin binding protein 1)
- MSRB2 (methionine sulfoxide reductase B2)
- ZIC5 (Zic family zinc finger 5)
- ABITRAM (actin binding transcription modulator)
- HOMEZ (homeobox and leucine zipper encoding)
- MISP3 (MISP family member 3)
- CETN1 (centrin 1)
- ORC3 (origin recognition complex subunit 3)
- ABCB4 (ATP binding cassette subfamily B member 4)
- AP5Z1 (adaptor related protein complex 5 subunit zeta 1)
- NIBAN1 (niban apoptosis regulator 1)
- FSTL1 (follistatin like 1)
- PSMB10 (proteasome 20S subunit beta 10)
- LRP4 (LDL receptor related protein 4)
- ZGRF1 (zinc finger GRF-type containing 1)
- RETREG1 (reticulophagy regulator 1)
- TPM4 (tropomyosin 4)
- CCN2 (cellular communication network factor 2)
- SPICE1 (spindle and centriole associated protein 1)
- SPPL2A (signal peptide peptidase like 2A)
- IFIH1 (interferon induced with helicase C domain 1)
- KMT2B (lysine methyltransferase 2B)
- ZNF205 (zinc finger protein 205)
- TACSTD2 (tumor associated calcium signal transducer 2)
- ADPRH (ADP-ribosylarginine hydrolase)
- CDK10 (cyclin dependent kinase 10)
- OTC (ornithine transcarbamylase)
- ZNF169 (zinc finger protein 169)
- POLR2M (RNA polymerase II subunit M)
- TTLL4 (tubulin tyrosine ligase like 4)
- CRELD2 (CRELD disulfide isomerase 2)
- CUBN (cubilin)
- ESAM (endothelial cell adhesion molecule)
- STARD3 (StAR related lipid transfer domain containing 3)
- GORASP1 (golgi reassembly stacking protein 1)
- COL14A1 (collagen type XIV alpha 1 chain)
- FTL (ferritin light chain)
- F10 (coagulation factor X)
- AASS (aminoadipate-semialdehyde synthase)
- ZYX (zyxin)
- TRPM7 (transient receptor potential cation channel subfamily M member 7)
- HSBP1 (heat shock factor binding protein 1)
- HBA1 (hemoglobin subunit alpha 1)
- IFIT3 (interferon induced protein with tetratricopeptide repeats 3)
- DES (desmin)
- CLSTN1 (calsyntenin 1)
- APOB (apolipoprotein B)
- TRIM7 (tripartite motif containing 7)
- ANKRD36C (ankyrin repeat domain 36C)
- FGA (fibrinogen alpha chain)
- FBXL15 (F-box and leucine rich repeat protein 15)
- LAMA5 (laminin subunit alpha 5)
- MFAP3L (microfibril associated protein 3 like)
- ZC3H6 (zinc finger CCCH-type containing 6)
- PCBD2 (pterin-4 alpha-carbinolamine dehydratase 2)
- QTGAL (queuosine-tRNA galactosyltransferase)
- H2AZ1 (H2A.Z variant histone 1)
- ANTXR2 (ANTXR cell adhesion molecule 2)
- SFT2D3 (SFT2 domain containing 3)
- ELOVL6 (ELOVL fatty acid elongase 6)
- DSC2 (desmocollin 2)
- CASKIN1 (CASK interacting protein 1)
- ZMYM6 (zinc finger MYM-type containing 6)
- CLDN7 (claudin 7)
- B9D1 (B9 domain containing 1)
- BLOC1S5 (biogenesis of lysosomal organelles complex 1 subunit 5)
- MSH5 (mutS homolog 5)
- OASL (2'-5'-oligoadenylate synthetase like)
- PTGS1 (prostaglandin-endoperoxide synthase 1)
- MYBPC1 (myosin binding protein C1)
- PSAP (prosaposin)
- MAP3K20 (mitogen-activated protein kinase kinase kinase 20)
- GDPGP1 (GDP-D-glucose phosphorylase 1)
- GALNT3 (polypeptide N-acetylgalactosaminyltransferase 3)
- SERINC5 (serine incorporator 5)
- CDC26 (cell division cycle 26)
- RASSF3 (Ras association domain family member 3)
- SLFN5 (schlafen family member 5)
- PIWIL2 (piwi like RNA-mediated gene silencing 2)
- ADCK5 (aarF domain containing kinase 5)
- STON2 (stonin 2)
- PCBD1 (pterin-4 alpha-carbinolamine dehydratase 1)
- WDR89 (WD repeat domain 89)
- ZEB1 (zinc finger E-box binding homeobox 1)
- PHETA1 (PH domain containing endocytic trafficking adaptor 1)
- RAP1B (RAP1B, member of RAS oncogene family)
- FDFT1 (farnesyl-diphosphate farnesyltransferase 1)
- SACK1B (scaffolding CK1 anchoring protein B)
- MFSD8 (major facilitator superfamily domain containing 8)
- KIAA1210 (KIAA1210)
- R3HDM2 (R3H domain containing 2)
- F2 (coagulation factor II, thrombin)
- PRG4 (proteoglycan 4)
- HAS3 (hyaluronan synthase 3)
- ABHD2 (abhydrolase domain containing 2, acylglycerol lipase)
- FGB (fibrinogen beta chain)
- ZNF808 (zinc finger protein 808)
- MYT1L (myelin transcription factor 1 like)
- TPBG (trophoblast glycoprotein)
- STMN2 (stathmin 2)
- HMOX1 (heme oxygenase 1)
- CBY1 (chibby 1, beta catenin antagonist)
- AGPAT4 (1-acylglycerol-3-phosphate O-acyltransferase 4)
- SEC11C (SEC11 homolog C, signal peptidase complex subunit)
- MBP (myelin basic protein)
- SQSTM1 (sequestosome 1)
- MCL1 (MCL1 apoptosis regulator, BCL2 family member)
- VGF (VGF nerve growth factor inducible)
- DPP4 (dipeptidyl peptidase 4)
- VTN (vitronectin)
- S100A16 (S100 calcium binding protein A16)
- DHRS2 (dehydrogenase/reductase 2)
- PLEKHA6 (pleckstrin homology domain containing A6)
- OTX1 (orthodenticle homeobox 1)
- NT5C3B (5'-nucleotidase, cytosolic IIIB)
- MED4 (mediator complex subunit 4)
- STMN1 (stathmin 1)
- TMEM184A (transmembrane protein 184A)
- ADGRG6 (adhesion G protein-coupled receptor G6)
- PMFBP1 (polyamine modulated factor 1 binding protein 1)
- CAPRIN2 (caprin family member 2)
- AHR (aryl hydrocarbon receptor)
- ZNF692 (zinc finger protein 692)
- EIF4EBP2 (eukaryotic translation initiation factor 4E binding protein 2)
- PRELID3B (PRELI domain containing 3B)
- BAG3 (BAG cochaperone 3)
- NUS1 (NUS1 dehydrodolichyl diphosphate synthase subunit)
- GEMIN2 (gem nuclear organelle associated protein 2)
- TANC2 (tetratricopeptide repeat, ankyrin repeat and coiled-coil containing 2)
- CLDN3 (claudin 3)
- YPEL5 (yippee like 5)
- CMC2 (C-X9-C motif containing 2)
- ARG2 (arginase 2)
- WTAP (WT1 associated protein)
- MYH13 (myosin heavy chain 13)
- APOE (apolipoprotein E)
- CPLANE1 (ciliogenesis and planar polarity effector complex subunit 1)

Down-regulated or lower (149):
AGAP2 ANAPC11 ANKRD39 ANKS6 AP1S2 AREG ARL6IP1 ARSK ATP13A2 ATP8B3 AXIN2 AXL BCAM BCL2L12 BCOR CCDC32 CCN1 CD81 CDA CEP63 CHAC1 CHSY1 CIAO2B CILP2 CMTM4
CNTRL COL17A1 CPN1 CTNNAL1 DCTPP1 DKK1 DMD DNAH6 DNAH8 DUSP5 DUSP7 EIF2B4 ELOF1 ENC1 F3 FAM185A FAM234A FAM86B2 FASTKD1 FBXO31 FBXO33 FBXO4 FICD FITM2 FLNA
FOXO1 GALNT14 GATD1 GSE1 H1-4 H3C1 HPSE HSPBAP1 IFITM3 KCNK1 KIAA1586 KIF3C KLHL23 LCORL MAP2K5 MCF2L MCOLN2 MCOLN3 MGA MICB MON1B MSX2 MTERF2 NEMP1 NEMP2
NKD2 NMU PGS1 PHF19 PHKG2 PIGX PLEC PPP1R26 PPTC7 PRAME PRMT9 PROM1 PRSS12 PRXL2C PTPRD R3HDM4 RAP1B RBX1 RCHY1 RND3 RNF19A SCO1 SELENON SIKE1 SLC12A4
SLC15A4 SLC19A2 SLC25A23 SLC2A3 SLC35B1 SLC38A12 SLC39A14 SLC3A2 SLC6A6 SLC7A11 SMIM19 SMIM26 SNAP91 SNRPF SOCS2 SOCS7 SORT1 STARD13 SUPT4H1 SYTL3 TIPE1 TLL2 TMEM131L TMEM87B TNFAIP1
TOPBP1 TOR3A TP73 TRAF4 TSPAN4 UBE2E2 UBE2G2 UTP14C VSIR WWOX ZFP62 ZNF142 ZNF227 ZNF239 ZNF273 ZNF276 ZNF286A ZNF564 ZNF57 ZNF646 ZNF658 ZNF675 ZNF724 ZSCAN25
